Set: MBD3 KD MOUSE GSE31008 CREEDSID GENE 1325
Species: Mus musculus
Database: Enrichr library TF Perturbations Followed by Expression
Study: GSE31008
Set type: genes differentially expressed after knockdown, knockout, mutation or overexpression of the named gene
Resource: http://www.ncbi.nlm.nih.gov/geo/

Up-regulated or higher (283):
Aadac, Aard, Acadl, Acox1, Acss3, Actn2, Adamts7, Adap2, Adgrf3, Adgrg1, Adss1, Afap1l1, Afap1l2, Aif1l, Ak3, Aldh1l1, Amn, Apba2, Apod, Arhgap22, Arhgap25, Arhgdig, Arhgef5, Arl6ip5, Asphd2,
Asprv1, Atp1a4, Atp6v1c2, Atxn7l3, Bach1, Batf3, Baz1a, Baz2b, Bbx, Bhlhe23, C5ar1, Calml4, Camk2n2, Card10, Cblc, Ccnjl, Cd276, Cd74, Cd79b, Cd83, Cdcp2, Chd3, Chmp4b, Chrd, Cidea,
Cldn6, Cldn7, Cmklr1, Cmtm3, Cmtm8, Cnih2, Col17a1, Col7a1, Coro1a, Cpeb1, Cplx1, Cracr2b, Crb3, Crip1, Ctdspl, Cxcl16, Dbt, Ddx43, Dek, Dgkk, Dlgap3, Dmrta1, Drc8, Dusp4, Eef1a2,
Efemp1, Egr4, Eif4ebp2, Elovl4, Elovl7, Emid1, Eomes, Fads3, Fam131b, Fam171a2, Fam199x, Farp1, Fcer1g, Fgf18, Fhl1, Fhod3, Fndc5, Fosl1, Foxj1, Frmpd1, Ftx, Fus, Galnt1, Galnt12, Garin3,
Gas6, Gbp4, Gclc, Gipc2, Gpr143, Gpr83, Gprc5a, Gpx2, Grap, Greb1, Greb1l, Grem1, Gsg1l, Gsn, Gtpbp4, H1f5, Hdgfl1, Hebp1, Hhatl, Hip1r, Hmgn3, Hrh1, Hsbp1l1, Hspa1l, Hspb2,
Htra1, Ier3, Ikbke, Inhbe, Inppl1, Irf2bpl, Jph3, Kat6a, Kcnj12, Kcnk6, Kera, Kif1a, Kifc1, Klhdc7b, Krt19, Krt79, Krtdap, Lad1, Lalba, Lamc2, Laptm5, Lgals7, Lgi2, Lmnb1, Lpgat1,
Lrrc75b, Ly6h, Lypd6b, Mal2, Marveld2, Mcemp1, Med21, Meis3, Mideas, Mlkl, Mob3c, Mogat2, Mpped1, Mpped2, Muc13, Mybpc3, Myl2, Myo18a, Nacad, Napsa, Ncf2, Ncoa6, Neurl1b, Nfe2, Nlrc3,
Nr0b2, Nr1i3, Hrg, Nrp2, Oasl2, Otx2, Padi3, Padi4, Parm1, Pcnx2, Pde6h, Peg10, Perp, Pglyrp1, Phf19, Pla2g7, Plekhg4, Plin2, Plk5, Plxdc1, Pmel, Ppfia4, Ppp2r2c, Prox2, Prss27,
Ptgds, Ptger2, Ptges, Rab6b, Rac2, Rap1gap2, Rbm3, Rbp1, Reep1, Retreg1, Rimkla, Ripk3, Rln1, Rnase4, Rnf135, Rnf6, Rock1, Rps6kl1, Rrp1, Rtn1, Rufy2, Rundc3a, S100a1, S100a14, S100a6,
Saa2, Sbsn, Scrn1, Sct, Sdcbp2, Septin8, Serp2, Sfn, Slc12a5, Slc25a48, Slc26a9, Slc27a3, Slc30a2, Slc30a3, Slc38a5, Slc43a3, Slc7a6, Slco3a1, Smim22, Snx25, Sp4, Spns3, Spop, St8sia5, St8sia6,
Stard10, Stard8, Sting1, Tead4, Tgfa, Tgfb1, Thy1, Timp2, Tlx3, Tm6sf1, Tmem59l, Tmem9b, Tmt1b, Tnfrsf13c, Tnks2, Tnnc2, Lcp1, Trh, Trib1, Ttc39a, Ttc9b, Ubash3b, Ube2o, Vezf1, Vill,
Vstm2l, Vstm5, Wdfy4, Wfdc2, Wnt3a, Xaf1, Zbtb10, Zfpm1

Down-regulated or lower (159):
Aasdh, Aass, Accsl, Acot1, Acp4, Actc1, ADAM3A, Adra1d, Aga, Alppl2, Angptl6, Ankle1, Ankrd55, Apoa4, Arg2, Arl4a, Atp6v1e2, Aven, Axin2, Bahcc1, Bcl11a, Bpifa1, C1rl, Calca, Casp12,
Cbx8, Ccl3, Ccnd2, Ccno, Cd300e, Cd84, Cdk5r2, Cdkn3, Cercam, Cfhr1, Chrnb2, Chst7, Clec10a, Cox8c, Cpox, Crip3, Ctxn3, Cyp2s1, Defa1, Defa4, Defa6, Dhh, Diras1, Dkk2, Dll1,
Dnajb14, Dpep3, Dync1i1, Ecel1, Elavl4, Eldr, Hlf, Ephx2, FAM183BP, Fbxo17, Fbxo3, Fcer1a, Fev, Foxd1, Foxd3, Foxl2, Fzd4, Gadd45g, Gbx2, Gja1, Guca1a, Haghl, Hck, Hhipl2, Hoxc5,
Htr5a, Ifitm3, Ifna5, Iglon5, Insc, Klk4, KRTAP4-4, Krtap5-4, Lef1, Lgals4, Lhfpl5, Lyrm4, Mael, Mageh1, Mbd3, Mid1ip1, Mpp2, Mrc1, Mrgbp, Mtrr, Myh4, Neurod1, Nkx1-1, Myc, Npr1,
Nudt17, Pcca, Pcdhb7, Pdc, Pde1b, Pdlim3, Pdzrn3, Penk, Pitx2, Plcxd1, Plppr2, Pnliprp1, Ppp1r27, Prdm6, Prmt8, Ptchd1, Ptn, Rbbp8nl, Rgs18, Rnd3, Rprm, Rwdd3, Sall2, Samd12, Spic,
Sfrp4, Sft2d1, Sp5, Shisal2b, Shprh, Six1, Skor1, Slc11a1, Slc15a1, Slc25a27, Slc39a2, Smco4, Smg8, Sp110, Sp8, Spaca5, Sprr2e, Spta1, St6galnac3, Tal1, Tm4sf4, Tmem106c, Tmem210, Tpo, Trim36,
Trim61, Ube2u, Vax2, Wdr17, Wdsub1, Wnt10a, Wt1, Zfp14, Znrf4
